CPC014 A549 24H-BRD-K14880289-10.0
Homo sapiens, Enrichr library LINCS L1000 Chem Pert

Set type: genes differentially expressed after treatment with a drug or compound
Resource: https://clue.io/

Up-regulated or higher (64):
DBH PPIA GRM4 NRP1 CEP164 PPFIBP2 PTGDR EPS15 CPA2 ADAMTS8 IDH3A PLCE1 CCKAR PRPF4 TACC2 DPYSL4 LMO4 INE1 PAX4 CRBN PRDX3 CDC14A CYP2W1 ATP6V0E1 PSMD10
NRXN2 NPAS1 ARHGAP19 MPP3 EDEM1 HUNK HESX1 P2RY2 DNAJC6 RBCK1 CORO1A KIAA0509 INPP4A IFT74 DNM1L AGO2 ITGA2B GTF2H2B MRM1 HUS1 ADCY1 NUP210 MEST NIPSNAP1 DICER1
PPP1R17 WSB2 WASHC4 FGFR4 ESR1 COCH ZNF586 P2RY14 NAV2 WNT7A GJD2 PATJ EHD2 ETAA1

Down-regulated or lower (42):
- KIFBP (kinesin family binding protein)
- ZNF862 (zinc finger protein 862)
- CCL5 (C-C motif chemokine ligand 5)
- ATRX (ATRX chromatin remodeler)
- CALM1 (calmodulin 1)
- FRMD4B (FERM domain containing 4B)
- DDOST (dolichyl-diphosphooligosaccharide--protein glycosyltransferase non-catalytic subunit)
- BTC (betacellulin)
- CEP135 (centrosomal protein 135)
- CNTLN (centlein)
- ATXN7L1 (ataxin 7 like 1)
- CIB2 (calcium and integrin binding family member 2)
- RETREG2 (reticulophagy regulator family member 2)
- HEG1 (heart development protein with EGF like domains 1)
- ESS2 (ess-2 spliceosome associated protein)
- BABAM2 (BRISC and BRCA1 A complex member 2)
- CDK2 (cyclin dependent kinase 2)
- CIAO3 (cytosolic iron-sulfur assembly component 3)
- ESRRA (estrogen related receptor alpha)
- OXCT1 (3-oxoacid CoA-transferase 1)
- ARHGAP25 (Rho GTPase activating protein 25)
- CCL19 (C-C motif chemokine ligand 19)
- PLEKHM1 (pleckstrin homology and RUN domain containing M1)
- ZNHIT2 (zinc finger HIT-type containing 2)
- MRPS2 (mitochondrial ribosomal protein S2)
- ZNF783 (zinc finger protein 783)
- ESRP2 (epithelial splicing regulatory protein 2)
- ZSCAN12 (zinc finger and SCAN domain containing 12)
- ZYX (zyxin)
- ZSCAN16 (zinc finger and SCAN domain containing 16)
- GFI1B (growth factor independent 1B transcriptional repressor)
- SLC35F2 (solute carrier family 35 member F2)
- ADGRB3 (adhesion G protein-coupled receptor B3)
- TP53BP2 (tumor protein p53 binding protein 2)
- CCHCR1 (coiled-coil alpha-helical rod protein 1)
- DAXX (death domain associated protein)
- ADCY2 (adenylate cyclase 2)
- HCG4 (HLA complex group 4)
- EHMT1 (euchromatic histone lysine methyltransferase 1)
- ARRB2 (arrestin beta 2)
- ZZEF1 (zinc finger ZZ-type and EF-hand domain containing 1)
- AP1M2 (adaptor related protein complex 1 subunit mu 2)
